Organism: Homo sapiens
Source: Harmonizome dataset Tahoe Therapeutics Tahoe 100M Perturbation Atlas
Set type: drug perturbation
Association: gene-drug perturbation associations by differential expression of gene following drug perturbation
Measurement: gene expression by RNA-seq

Increased expression (100):
HNRNPU, PEG10, PABPC1, PTMA, TRIO, KMT2C, SPAG9, RHEB, ITGAV, ADAM9, ZNF292, WSB1, HSP90B1, TSC22D2, PUM1, EMP1, DNAJC5, ELF2, PRKDC, MED13L, MYH9, MYO10, CALR, USP3, STAG2,
CDC73, WDR43, SUPT5H, B4GALT5, UBR5, TPR, MATR3, PSMA6, KDM3A, RBM39, ERO1A, NPM1, POLR2B, STRN3, NOP58, LAMC1, DSCAM, SP3, RAB1A, DST, SNRNP200, NCKAP1, XPO1, HNRNPA1, CCNL1,
HSPA9, OGA, HYCC2, IPO7, NAMPT, DYRK1A, PICALM, DENND4A, YWHAE, MKLN1, RPL7, CLTC, RAD21, LHFPL6, HSPA5, ZC3HAV1, PGAP1, RBPJ, ARID4B, KDM6A, BAZ1A, ACTN4, FMNL2, FIP1L1, HMGB2,
HELZ, TAF1D, TFG, MEMO1, HNRNPA2B1, XRCC6, CCNY, SETD5, FUBP1, PLPP1, NFKBIA, GRB2, CXADR, ACSL3, TRA2A, UBE2H, YES1, ILF3, RREB1, EXT1, HNRNPH1, ENAH, RAI1, SMURF2, ANKRD33B

Decreased expression (100):
CADM2, IMMP2L, CTNNA2, CDH6, VIM, PCLO, TENM3, ERBB4, COL11A1, PCDH9, CTNNA3, HCN1, ACTG1, ADGRL2, ENO1, NPAS3, GAPDH, TMSB10, RPLP1, SLIT2, TNRC6B, RPS6, HSP90AA1, UACA, ADGRV1,
MEIS2, HS3ST5, RPL35A, SCFD1, CDH19, RPL11, RBMS3, AKAP9, PCDH7, TPT1, CSMD3, RASAL2, EEF1D, HMCN1, RPS19, RPL37A, LOC112694756, CDH10, RALGAPA1, PRELID2, CCT6A, SYT1, PARD3B, ZC3H12B, LRRC4C,
ANKRD12, MAP4K3, RPL31, GNAS, TRPS1, WWC2, DMD, HSPB1, RPS25, RPS8, NCAM2, ADGRL3, RPS2, GREB1L, MAP4, MTHFD1L, RIMS2, DPYD, BACH2, RPS27, HECTD1, WNK1, SOS1, SQSTM1, UTRN,
LRMDA, SORBS2, RPLP0, PRKRIP1, CCDC102B, RPL27, ZSWIM6, MBD5, RPS23, SFRP4, MAML2, ELOF1, TRIM2, SMYD3, KIAA1328, RPL23, EIF4G3, WDPCP, KMT2A, PRTG, DNAH14, MORF4L2, DOK6, DDX17, SEMA3C

Gene list: Atazanavir (sulfate)_NCI-H661
Atazanavir (sulfate) perturbation in NCI-H661 cell line (Tahoe Therapeutics)
